Organism: Homo sapiens
Source: Harmonizome dataset LINCS L1000 CMAP Chemical Perturbation Consensus Signatures
Set type: small molecule perturbation
Association: gene-small molecule associations by differential expression of gene following small molecule perturbation
Measurement: gene expression by L1000 assay

Increased expression (235):
BMP2K, KAT6B, LHPP, SAXO6, CSPP1, TNFAIP8, PROM1, IL1B, BCL2A1, P2RX1, GSAP, DET1, GPR6, TZMP1, LIG4, CNKSR2, APTX, NPHS2, ERLIN2, TSPOAP1, LRRK1, POLQ, ATAD2B, POLD3, SQOR,
LINC00339, KATNBL1, FHIT, AKR7A2, ATG14, CEBPD, NOP10, UNC13A, WNT2, MACROH2A1, DGKB, TRIP4, ERBB4, OXSR1, PIK3CB, MYLK, SFI1, AGTR2, CCDC81, MLLT3, FAM204A, VAV3, PTCD1, GUCY1B1, WDFY3,
HHIPL2, BTBD8, IQCB1, ZFYVE26, GNB5, ALG13, DUT, ITGA2B, ANAPC13, IQSEC3, MEFV, LAMTOR3, NT5C2, CCN3, TTC33, KCNJ15, TRMT1L, KLHL9, PKDREJ, BTK, EAF2, PTPRM, NFAT5, HIBCH, EGLN1,
TRIT1, JUP, SLC12A1, P2RY14, ENOX2, VPS35, PTPRN, HINFP, TRAPPC6A, ARL2, DENND2D, PHACTR1, LGR5, MNDA, SLAMF8, PTPRN2, AGO4, HSPA1A, PARK7, GALK2, LRRN2, TRIM52, PID1, DDO, SLC2A3,
CROCCP2, CFLAR, JCAD, RNGTT, ST3GAL6, SLC8A2, WIPF2, CLEC7A, GYPC, CACNA2D3, AJAP1, COX11, ENTPD1, IFT74, ZFAND6, TSFM, TLR1, CSF2RB, SCARF1, TYW2, ANKRD6, PLN, MAGEF1, CACNA1D, DPY19L2P2,
SETD3, CRISP3, ZNF767P, MAGI2, KIAA0319, KCNA5, GUCY1A1, ZNF292, ERMAP, FANCI, IPCEF1, PANK4, DENND5A, SLC25A17, ACTR3B, SCGN, PYROXD1, TRMO, NUP133, OFD1, MSRA, CTSV, SYCP1, THSD7A, LZTFL1,
SLC25A12, KCNN2, PLEK, RFPL3, RSAD2, KYAT3, GVINP1, UMOD, SLC25A36, NLRP3, SPATA7, MMP8, DENND4A, TBX2, USP8, DFFB, RAD52, CXCL8, RAB20, SNAP91, CARD8, EHD3, SCN3A, GCLC, CCNB2,
EIPR1, GYPB, PIM2, PRPSAP2, PFN2, FBXL14, MMP12, IGSF6, RTF1, MAP2K4, THUMPD1, FAM50B, NFASC, HERC3, GLA, TESMIN, ANKRD46, STK38L, FPR2, LDLRAD4, UQCRH, CCSER2, CPLX2, NGLY1, SERPINB2,
CSF3R, DSP, UROD, STIL, POU4F2, SLC15A2, PIAS4, AGTPBP1, SLC25A37, CLXN, CDKL1, DRD1, MFSD1, CXCL5, ARGLU1, ATP5MG, IAPP, CXCL3, FAIM, FOXO3, CABYR, DCAF8, SMURF2, NNAT, KPNA1,
EI24, PBX1, RPS27A, PLA2G7, TMF1, MAGED1, FTH1, SLC12A3, BBX, VPS33A

Decreased expression (329):
FEZ1 PTPRZ1 RDH16 GFRA2 AMHR2 CAV2 HERC2P3 SOX21 PFKFB1 PAX7 TP73 OSBPL7 CC2D1A OMP LCAT ZNF395 DISC1 STX10 OR10C1 HSDL2 ABCB4 SNED1 NPFFR1 TPSD1 ASAP3
ETNK2 UFM1 MICA CARD14 MLLT1 TRAF4 PDE6G FGF18 NPBWR2 PCSK7 ANGPT2 NEUROG2 POU3F1 SLC17A4 ZC3H13 ABCD1 SSTR4 PREX2 SLC25A42 MAP4K1 SOX5 HBE1 PIWIL2 CTSD AGL
COL13A1 AANAT SRPX ST8SIA2 EDC3 PHF10 PRPF40A GALK1 PTPN14 MLXIPL PCDHGA1 EPB41L4A WDR62 EFNA2 PRRG3 GPC1 WNT7A ASCC3 ZNF219 LIMK1 FOXD3 SH3BP1 AVPR1A ALX4 ZNF778
BFSP2 LBX1 ADAM5 BID LPO TSSK1B TMEM74B SOX2 ABCD3 CRABP2 LZTS1 TOM1L2 NTN1 CAV1 INHBB RYR1 YKT6 MLN CATSPERG TRPV4 PDCD2 LIMD2 TNR MAP3K10 HROB
AKT1 SCRT1 NKAIN1 FZD9 C4BPB ANGPTL8 SEC14L2 SRPX2 KCNE1 KLK15 GABBR2 PAK2 CLDN11 CLDN9 ENG BZW1 PRDM8 RARA PRSS50 SLC9A3 PGAP6 HTR1D RAC3 ADGRB1 HSF4
NPPC IPO13 GRIA1 CCDC70 PCDHGA3 SPMAP2 YWHAZ LMF2 ST6GALNAC4 VAMP7 DNAH17 RDH5 PCOLCE KLK13 SULT2A1 LRRC3 GABRE IDH3G ADCY1 MAP3K19 TSPO IL17RC FNTB SLC35C1 CITED1
ANG PLAAT3 STXBP1 HNF1A HDAC1 GUCY1B2 POU3F3 SHMT1 SDHA TSPAN32 MAN2B1 FAM215A AUP1 C1QL1 KLF15 CYP2D7 PHKG1 RPIA KLK14 ATF6B RAB5IF PITPNM3 SIPA1 PRAMEF11 EEF1AKMT2
SEMA7A ITGB7 FOXL2 ARHGAP4 RGS17 TANC2 MALL MVP CLUHP3 MOB1A TNFRSF1B SLC35A3 OR1A2 CRYBA4 DGAT1 LFNG CBL CBFB TMED10 SERPINE1 SLC20A1 PRKACA ERICH1 SIRT2 WNT11
KLK11 ZBTB7B TUBB2B PITX3 BMP10 AGXT MTUS1 AP2B1 SLC25A15 EPAS1 CDK5RAP2 GRPR NCR2 KLHL11 OGDH GSC2 SPI1 GRM2 RHOBTB3 ATP6V0A4 RAMP2 WDR46 PDCD1 GRK2 TRABD
INSL6 CACNA1F RHOC LCN1 GPX3 SNN TNXB GRIN2D IBSP GPAA1 DNASE1L2 TLE3 GPR173 ADAM15 JAG2 ABCA8 CYC1 FGF6 JPT2 TMEM59L PPP5C CFI PROSER1 C8B PREP
ARHGEF11 ALDH3B2 EFNB3 ITGA7 RGS14 GUCY2D TIMM22 MTMR10 TACR3 HTRA1 CACNA1E GJA8 NLGN3 PCDHGB4 HGFAC FZD3 RGS6 OVOL1 PLEKHH3 BTNL2 CYP1A1 PBRM1 PROP1 APOC3 TGM5
CTNNA1 ULK4 CDON MIA OTUD7B TEX28 PRPF31 POU6F2 PCDHA10 ESRRA HTR3B ARR3 SNRNP200 SH3TC1 RARG ADRA1B AKR1D1 WNT1 SLC6A7 ADGRL1 RORC CASS4 DCAF4 PDC PAGE1
MYH7 SUPT6H CBS GTF3C4 TSSK2 H2AP C8A RBCK1 POP1 RAB3D PRSS21 FOXD2 TFCP2L1 TNNI3 CD70 PSMF1 GAS7 TEF POLD1 ARHGEF1 CASP7 PON1 POLM DPYSL2 TENT5A
TSN CCR4 LRRC75B HAPLN2

Gene set: BRD-K73524144
